Gene set: CPC012 VCAP 24H-BRD-K69888333-10.0
Species: Homo sapiens
Database: Enrichr library LINCS L1000 Chem Pert
Set type: genes differentially expressed after treatment with a drug or compound
Resource: https://clue.io/

Up-regulated or higher (84):
- DPYSL4 (dihydropyrimidinase like 4)
- MEST (mesoderm specific transcript)
- CENPN (centromere protein N)
- ARHGAP33 (Rho GTPase activating protein 33)
- CYP2R1 (cytochrome P450 family 2 subfamily R member 1)
- GFAP (glial fibrillary acidic protein)
- DACT1 (dishevelled binding antagonist of beta catenin 1)
- BCL6 (BCL6 transcription repressor)
- C5 (complement C5)
- PKP3 (plakophilin 3)
- WSB1 (WD repeat and SOCS box containing 1)
- IL1R2 (interleukin 1 receptor type 2)
- CAPN1 (calpain 1)
- NRTN (neurturin)
- CRBN (cereblon)
- CA14 (carbonic anhydrase 14)
- COPZ1 (coat protein complex I subunit zeta 1)
- CASP1 (caspase 1)
- CSNK2A1 (casein kinase 2 alpha 1)
- CEACAM5 (CEA cell adhesion molecule 5)
- APMAP (adipocyte plasma membrane associated protein)
- ACTB (actin beta)
- IQGAP1 (IQ motif containing GTPase activating protein 1)
- SPAG7 (sperm associated antigen 7)
- CDKN2D (cyclin dependent kinase inhibitor 2D)
- GOLGA1 (golgin A1)
- CCDC144A (coiled-coil domain containing 144A)
- CREBBP (CREB binding lysine acetyltransferase)
- HLA-DRA (major histocompatibility complex, class II, DR alpha)
- ADAMTS8 (ADAM metallopeptidase with thrombospondin type 1 motif 8)
- TAF4 (TATA-box binding protein associated factor 4)
- BABAM2 (BRISC and BRCA1 A complex member 2)
- MSX1 (msh homeobox 1)
- ADAR (adenosine deaminase RNA specific)
- AKT1 (AKT serine/threonine kinase 1)
- QKI (QKI, KH domain containing RNA binding)
- FAM149B1 (family with sequence similarity 149 member B1)
- ESYT1 (extended synaptotagmin 1)
- DENR (density regulated re-initiation and release factor)
- CLU (clusterin)
- CRHR1 (corticotropin releasing hormone receptor 1)
- AHCYL2 (adenosylhomocysteinase like 2)
- CAPRIN1 (cell cycle associated protein 1)
- CLDN14 (claudin 14)
- OTUB1 (OTU deubiquitinase, ubiquitin aldehyde binding 1)
- GPER1 (G protein-coupled estrogen receptor 1)
- PLS1 (plastin 1)
- CASKIN2 (CASK interacting protein 2)
- HAUS5 (HAUS augmin like complex subunit 5)
- DDR2 (discoidin domain receptor tyrosine kinase 2)
- BAHCC1 (BAH domain and coiled-coil containing 1)
- C1QB (complement C1q B chain)
- ALDOB (aldolase, fructose-bisphosphate B)
- AKAP13 (A-kinase anchoring protein 13)
- CD55 (CD55 molecule (Cromer blood group))
- AGPAT3 (1-acylglycerol-3-phosphate O-acyltransferase 3)
- ETAA1 (ETAA1 activator of ATR kinase)
- ADCK2 (aarF domain containing kinase 2)
- APOE (apolipoprotein E)
- CUL5 (cullin 5)
- ACAA2 (acetyl-CoA acyltransferase 2)
- MELK (maternal embryonic leucine zipper kinase)
- CCR1 (C-C motif chemokine receptor 1)
- HBB (hemoglobin subunit beta)
- IL17RC (interleukin 17 receptor C)
- CDC14B (cell division cycle 14B)
- BAG4 (BAG cochaperone 4)
- ASIC2 (acid sensing ion channel subunit 2)
- ADCY9 (adenylate cyclase 9)
- ACO2 (aconitase 2)
- ADCYAP1 (adenylate cyclase activating polypeptide 1)
- LIMCH1 (LIM and calponin homology domains 1)
- LOXL2 (lysyl oxidase like 2)
- WASHC3 (WASH complex subunit 3)
- ARHGEF3 (Rho guanine nucleotide exchange factor 3)
- ASB4 (ankyrin repeat and SOCS box containing 4)
- TM4SF1 (transmembrane 4 L six family member 1)
- ARID5B (AT-rich interaction domain 5B)
- LHCGR (luteinizing hormone/choriogonadotropin receptor)
- HLF (HLF transcription factor, PAR bZIP family member)
- NRSN2 (neurensin 2)
- ADH5 (alcohol dehydrogenase 5 (class III), chi polypeptide)
- LGALS8 (galectin 8)
- CFH (complement factor H)

Down-regulated or lower (42):
ERBB2, ARPC3, UBE3C, UBE3B, SMNDC1, ASGR1, FHL1, KDM5A, ZMYM2, PPWD1, RTL8C, CENPC, CAPN2, CASP3, CPOX, HLA-DRA, UBE2L6, SLC25A46, FBXO11, ACSL5, ASAH1, CETN3, ASIC1, PSMG1, FABP7,
FKBP4, GOLPH3L, CTTN, TUBB6, ATRN, GP2, ACSL3, EIF1, FZD7, EML3, EED, SHB, COPB2, ARL6IP1, CEACAM7, C19orf53, NUP160
